# CPC013 MCF7 6H-BRD-U44700465-10.0

Organism: Homo sapiens
Source: Enrichr library LINCS L1000 Chem Pert
Set type: genes differentially expressed after treatment with a drug or compound
Resource: https://clue.io/

Up-regulated or higher (27):
IL16, BBS4, COX7A2, NRXN2, EP300, CDC42EP4, PDLIM2, HERC5, CD81, BNC2, SMNDC1, COL4A3, CASKIN2, CLN3, IFNA2, CFH, SPR, VCAM1, ADCYAP1, TBC1D1, CCKBR, KNG1, ANKRD12, NPHP4, ABCC5,
PAGR1, TLCD3A

Down-regulated or lower (27):
- DOCK6 (dedicator of cytokinesis 6)
- EML3 (EMAP like 3)
- CPNE3 (copine 3)
- GABRQ (gamma-aminobutyric acid type A receptor subunit theta)
- BSPRY (B-box and SPRY domain containing)
- ZSWIM1 (zinc finger SWIM-type containing 1)
- TMEM109 (transmembrane protein 109)
- ADAMTS8 (ADAM metallopeptidase with thrombospondin type 1 motif 8)
- ZSCAN2 (zinc finger and SCAN domain containing 2)
- RAB3GAP1 (RAB3 GTPase activating protein catalytic subunit 1)
- DOC2B (double C2 domain beta)
- HSPH1 (heat shock protein family H (Hsp110) member 1)
- MTCL1 (microtubule crosslinking factor 1)
- ASIC2 (acid sensing ion channel subunit 2)
- ABCG1 (ATP binding cassette subfamily G member 1)
- PRB1 (proline rich protein BstNI subfamily 1)
- DIP2A (DIP2 acetate--CoA ligase A)
- LHFPL6 (LHFPL tetraspan subfamily member 6)
- CENPC (centromere protein C)
- POLE2 (DNA polymerase epsilon 2, accessory subunit)
- ZSCAN5A (zinc finger and SCAN domain containing 5A)
- RAD9A (RAD9 checkpoint clamp component A)
- CDC40 (cell division cycle 40)
- GRIN2C (glutamate ionotropic receptor NMDA type subunit 2C)
- CA12 (carbonic anhydrase 12)
- ZNF586 (zinc finger protein 586)
- MELK (maternal embryonic leucine zipper kinase)
